# CPC005 VCAP 24H-nitrofurazone-10.0

Organism: Homo sapiens
Source: Enrichr library LINCS L1000 Chem Pert
Set type: genes differentially expressed after treatment with a drug or compound
Resource: https://clue.io/

Up-regulated or higher (22):
- HOMER2 (homer scaffold protein 2)
- ATP6V1D (ATPase H+ transporting V1 subunit D)
- ARIH1 (ariadne RBR E3 ubiquitin protein ligase 1)
- CDKN2D (cyclin dependent kinase inhibitor 2D)
- HEMK1 (HemK methyltransferase 1, mitochondrial release factors N(5)-glutamine)
- CRB1 (crumbs cell polarity complex component 1)
- SLC25A5 (solute carrier family 25 member 5)
- RFX1 (regulatory factor X1)
- RBM15B (RNA binding motif protein 15B)
- PLSCR2 (phospholipid scramblase 2)
- RFPL2 (ret finger protein like 2)
- AKT1 (AKT serine/threonine kinase 1)
- FN1 (fibronectin 1)
- CASP10 (caspase 10)
- SPPL2B (signal peptide peptidase like 2B)
- IQGAP1 (IQ motif containing GTPase activating protein 1)
- CAPN1 (calpain 1)
- SLC29A1 (solute carrier family 29 member 1 (Augustine blood group))
- APPBP2 (amyloid beta precursor protein binding protein 2)
- RPL18 (ribosomal protein L18)
- RIMS2 (regulating synaptic membrane exocytosis 2)
- RSU1 (Ras suppressor protein 1)

Down-regulated or lower (6):
ABCG1 IMPG1 KATNA1 P4HA2 PRR16 ZNF83
